BRD-K50413145
Homo sapiens, Harmonizome dataset LINCS L1000 CMAP Chemical Perturbation Consensus Signatures

Set type: small molecule perturbation
Association: gene-small molecule associations by differential expression of gene following small molecule perturbation
Measurement: gene expression by L1000 assay

Increased expression (263):
TGFBR2, PAICS, EPAS1, RAB4A, CHERP, TNFRSF13B, COPS7A, AFP, TFAP2C, ID4, OSMR, ZNF556, SPDEF, POLR2B, BTK, GPRC5C, COL4A5, ATG16L1, TNFRSF10D, CAVIN2, LPAR3, PRNP, PTGS1, NR2F1, PLSCR4,
TXNL1, PSMD2, APEX1, PHB2, SOSTDC1, RNASET2, ALCAM, CDC42EP4, FXR1, CCNL2, TBX3, TNXB, ELAVL3, KYAT1, HPGD, ARL4D, ADAMTS1, PRL, PLSCR1, UBIAD1, CROT, CHM, ST6GAL1, IMPDH2, ITIH2,
ANKRA2, ITGB3, FST, GK3, FXYD1, TFAP2B, DCBLD2, SRPX, TRIM5, TRPM1, KYNU, SLC7A11, UTRN, APOA2, PLPP1, WDR77, OPN3, EIF3I, POU5F1B, CCN5, EEA1, ALPL, BMERB1, AHSG, ZNF134,
AKAP12, TBC1D8, SLC29A3, METTL8, ZFYVE21, CNPY4, LILRA4, CLDN8, PALMD, MARCKS, PEG10, ACADSB, BZW1, SLC7A2, SOX17, FAM110D, AMBP, SIN3B, STEAP1, CDH1, DPH5, GSN, PTGFR, EXOC7, EPCAM,
DCAF4, SELENOP, GPX1, ABCD4, PROC, ENPP1, CCDC71, LMAN1, IGFBP4, BTG2, PARP1, NIPAL3, PAMR1, CALD1, ACP6, IFI44L, PDCD4, OGN, CXADR, EHF, MBTPS2, IGF1, GP1BB, TRPA1, BRINP2,
PDK4, ZCCHC24, DVL3, CLEC2B, GAS1, GIP, GLDC, GPR176, OXA1L, GJB1, RASSF2, NR0B2, IL6ST, FBXL12, ZNF432, TNFSF18, SLC23A2, MMD, PMEL, SGK1, TGFBR3, AKR1C1, CLCF1, POLH, GALNT3,
TCL1A, CPN1, CNP, CYP4B1, ITGA6, ABCC9, ABCC2, HOXC13, RAD54B, VRTN, MT1E, UEVLD, ZNF623, CPED1, RSRP1, IQCC, MYBPC1, GSTT1, TNFSF8, SSR1, PPT2, CHRDL1, CGREF1, EIF3D, ABCB4,
MYOM2, HOXB13, FJX1, CERS4, ECI2, SNORA21, CTAGE9, APC2, BIK, TFPI, R3HCC1L, ZDHHC6, GPR37L1, C3, MMP26, GPM6B, RPS25, SAA4, ARMCX2, CSNK1D, THNSL2, MYOZ2, MTUS1, LAPTM4B, FABP4,
SHTN1, ANXA5, WFDC8, MYF5, P4HB, CACNA1G, SYF2, GASK1B, BTBD3, ABCG5, CLN5, ADH1B, ASIP, FUT8, NDC1, COL4A6, ARMCX4, LPAR6, TOX3, KRT10, LDAH, ANKFY1, SERPINA3, TTLL3, CAMLG,
SYNE3, NGLY1, SFPQ, HSD17B8, IRX4, CP, BTG3, L1TD1, MFN1, TUBB2A, ELK4, SPIB, MMP7, LASP1, KCNC2, BIN1, SLC45A2, TRIM36, OLA1, PTPN13, FCGBP, CSTF3, PERP, MYL10, DLGAP1,
RAB3GAP2, SYBU, GTPBP3, MYF6, BET1L, DCAF13, KMO, NEAT1, HNMT, PLA2G2A, LINC00474, RAB3A, SEC14L5

Decreased expression (253):
PAFAH1B1, PAFAH1B3, SLC7A7, CEACAM5, CEACAM6, GABRA4, HS2ST1, SYCP2, MMP12, ESRRG, TPK1, PPP2R5A, KLK12, NFKBIB, DLGAP2, INHBA, AKAP5, ARHGAP21, PREP, NKAPD1, PCP4, FRS2, PCLO, ADGRF5, SYNGR3,
PFKFB3, PCDHB6, RPS6, DIDO1, TRPC4, CALM3, ITGAM, NUDCD3, TENM3, ZNF668, DNASE1, CYP27B1, TRAPPC10, DLG2, RGS3, GSTA1, CEP72, GCGR, PIP5K1B, KIR2DS4, TMEM268, PPFIBP2, ZNF467, CALB1, NCF2,
SYN3, ARRB2, ZNF365, FNDC11, BGN, RAC1, MDH2, ZNRF4, SLC4A1AP, SRPK2, YBX2, KIF26B, ARHGEF9, EIF4ENIF1, RNF13, TPTE, NPY6RP, RAB35, DECR1, ACOT7, EMILIN2, ACAN, SOHLH2, NDST3, SPATA2,
GREM1, ARHGAP4, GRK3, B4GALT6, PILRA, RORA, PRKCG, NUDT1, TCN2, NELFE, TPX2, SLC2A5, P2RY1, UBA5, GUCY1B2, MED27, LDHA, STAU2, SCN8A, PITPNM1, ATP2C2, B3GALT4, INPP5A, RAP1GAP2, COCH,
LUZP1, N4BP1, TBL3, MCMBP, MRPL11, PXMP2, SLCO3A1, AP1AR, USP2, DENND3, CEACAM4, SULF1, FGFR2, TLR8, LMCD1, AMBN, DXO, CA11, TBC1D30, EBNA1BP2, GMFG, CHRM4, RAD51, MMP9, PARP6,
TMEM74B, SRCAP, GAD1, MRPS10, RPL21, FMO2, TXNRD3, GRM5, EXT2, FLT1, ANKRD40, RGS14, POLR3C, FAM76A, GNAS, METTL22, SYK, NHEJ1, SPACA9, TYMP, TMOD2, MRPL2, SYT11, CDH17, NPC1L1,
PDE10A, CAMK1D, SLC25A22, PAX6, RAPGEF5, ERICH1, MAGEA4, SNX29, COL5A2, PSMB9, AAK1, HIRIP3, CDR2, RHCG, POMT1, CSF3R, TLR4, PLCB1, ARPP21, CDK8, FPR1, CLPB, SPHK2, STMN3, THBS3,
TRAIP, KBTBD11, PLCL2, GID4, PCDHB13, TFDP2, CHRNB4, TDRKH, SHMT1, GDPD3, NDUFS7, ADRM1, ST8SIA3, ERCC1, GPRC5D, RSRC1, CTPS1, SEMA4D, UGT8, DMXL2, LRRC1, NDUFS2, PGAP6, PPM1E, FAM163A,
GRK6, RNF32, MAP3K9, SP140L, SLC36A1, SUZ12, GRIN2A, LSAMP, LRP12, COX10, FANCE, POSTN, KANSL1L, STX6, RTF1, BMP4, ANP32B, TPBG, QKI, OVOL1, FBXL5, RAB25, PTK2B, SLC24A2, ATXN8OS,
STK38L, CAMTA2, ANO2, ZSCAN9, NXF2, GAD2, CEACAM1, MCRS1, ATP8A1, MEIS2, NCAPH2, CHRNA3, TAP2, PEX5L, SLC13A1, SH3GL3, PLCB4, ELMO1, PPP2R1B, KLK13, MAGEA1, PRIM1, ONECUT2, SOCS7, GAGE1,
DUS2, TREM1, HEPH
